Organism: Homo sapiens
Source: Harmonizome dataset Tahoe Therapeutics Tahoe 100M Perturbation Atlas
Set type: drug perturbation
Association: gene-drug perturbation associations by differential expression of gene following drug perturbation
Measurement: gene expression by RNA-seq

Increased expression (100):
POTEF INTS6 RIMKLB LMO7 ZSWIM6 HIVEP2 ABTB2 HSP90AA1 CTNNB1 CTNNA1 MYO1E AREG SMOC1 NR3C1 HSP90AB1 ENO1 KRT19 SLC38A2 MACF1 LOC102724023 FTL DSPP FMNL2 RPS3 TGM2
AKAP13 SOX9 MT2A MYO5B JARID2 TXNIP NEDD4L GBE1 NR4A3 PITPNC1 HNRNPH1 PPARD CTBP2 APLP2 TBC1D8 SPTAN1 IFI27 SH3KBP1 TPI1 FZR1 NR4A2 ENO2 TSC22D1 ATP11A ADAMTS9
BCAR3 OXSR1 HSPA8 RPS12 RPS18 SPDYA IQCJ-SCHIP1 SEPTIN9 EIF2AK2 CD44 AKAP12 ARRDC3 HERC4 ERO1A MAST4 ZFP36L1 PPFIBP1 RPLP0 WWC1 PCBP2 TIPARP CD55 SIK3 SON NR4A1
NRDC SET COXFA4L3 PCDH1 UBA6 ZNF331 HOMER1 LYST AVPI1 PFN1 ADM SFTPA2 PCLO NDRG1 FOSL2 HNRNPDL NPM1 RPS8 CREB3L2 VEGFA B2M ZC3H12C PSD3 SPTBN1 CD9

Decreased expression (100):
MUC4 GAPDH TMSB4X LAMB3 TPM4 FAM3C EMP1 RUNX1 RBM39 EPS8 NT5C2 KRT17 LAMA4 IGFBP3 AHNAK HLA-C FUT8 MAML2 SMC4 VCL ACTG1 NCOA7 ANXA2 B4GALT5 MBNL2
CTNND1 JMJD1C HLA-B PAN3 OSMR PLAT IGF2BP2 ZFAND3 NRIP1 FN1 TPT1 CAV1 RTN4 TAPBP RAB11FIP1 CD2AP AKT3 ARHGEF28 BIRC6 TAF1D PLEKHA5 KRT8 DIAPH3 PARD3 PRRC2C
KRT7 PARP14 CEP95 KPNB1 EGR1 NF1 ZBTB20 DPYD HSPA5 RNF19A ERC2 PDLIM5 CANX LOC112694756 HIF1A OSBPL3 CLTC AFAP1 ACTN4 NPEPPS MARK3 SORBS2 TXNRD1 GCC2 PARP4
INPP4B IL6ST SBF2 EFNA5 ITGBL1 SPATS2L ADGRF1 HMGA1 SENP5 ITGB4 ATP1B1 TRIO NECTIN2 BRIP1 GOLGA4 RIOK3 AP3B1 SLMAP DLG1 WDR45B DAPK1 ZDHHC20 PTK2 RLF CDCP1

Set: Lumateperone (tosylate)_Panc 03.27
Lumateperone (tosylate) perturbation in Panc 03.27 cell line (Tahoe Therapeutics)
